BRD-K06009608_-666_A375_6.0_h_10.0_um
Homo sapiens, Harmonizome dataset LINCS L1000 CMAP Signatures of Differentially Expressed Genes for Small Molecules

Set type: small molecule perturbation
Association: gene-small molecule associations by differential expression of gene following small molecule perturbation
Measurement: gene expression by L1000 assay

Increased expression (15):
ADIRF, ANXA4, CD52, CD9, CDC50B, CEACAM6, CPE, DKK3, FST, IL1B, LOC100505650, RAMP1, SGK1, SLC1A1, VTCN1

Decreased expression (14):
CCL5 GSPT1 CD8A RBPMS KLHL21 TLCD3A CDKN1B CA12 SERPING1 PTGES PPIF CELF2 KIF14 DKK1
